LJP008 HEPG2 24H-PD-0325901-10
Homo sapiens, Enrichr library LINCS L1000 Chem Pert

Set type: genes differentially expressed after treatment with a drug or compound
Resource: https://clue.io/

Up-regulated or higher (106):
EIF5A, P2RX4, PTX3, ANKRD10, CEBPA, MT1M, ATP9A, SLC7A7, SNHG32, HSDL2, MVP, HMOX1, NUPR1, CCNG2, MPC2, GOLPH3L, BDH2, DTX4, KCNJ16, PARP2, GPC3, DEFB1, RASGRP1, GULP1, NFIL3,
FXYD2, DAPK1, LTF, ACAA1, SERPINA1, SERPINA3, SIDT2, LMO2, AGT, CES1, PFKL, ARMCX3, KLHDC2, SYNE2, NME4, FOXO4, LIMCH1, MINDY1, CDKN2A, SPINK1, SFTPA2, TSKU, TMT1A, GPM6B, SESN1,
SFTPC, AKAP8L, ADGRG1, ID2, PIK3R1, RET, NIPSNAP1, TMEM97, PMM1, UCHL1, RETREG1, GLUL, CHI3L2, SRGN, C4BPA, PPFIBP2, CBS, GSTA4, FGG, APOBEC3B, MSMO1, SLC3A1, AKAP7, FGB, VAT1,
APOC3, FLRT3, BTG1, ABAT, CAT, RBKS, FDFT1, CDKN2C, LY75, FADS1, NXT2, WDTC1, HAUS4, GPER1, BEX3, MMP7, RPS11, AKR1C3, PBLD, TBX2, ALDH6A1, AMACR, MTMR11, HMGCS1, ACSL1,
TSPAN8, PDZK1, SULT1C2, GATM, SLC4A4, COL21A1

Down-regulated or lower (110):
- FABP5 (fatty acid binding protein 5)
- SLC38A1 (solute carrier family 38 member 1)
- CCN2 (cellular communication network factor 2)
- CLC (Charcot-Leyden crystal galectin)
- ITGB5 (integrin subunit beta 5)
- KRT18 (keratin 18)
- KIT (KIT proto-oncogene, receptor tyrosine kinase)
- FAT1 (FAT atypical cadherin 1)
- ALDOA (aldolase, fructose-bisphosphate A)
- CD24 (CD24 molecule)
- NOLC1 (nucleolar and coiled-body phosphoprotein 1)
- MYC (MYC proto-oncogene, bHLH transcription factor)
- EREG (epiregulin)
- F2RL1 (F2R like trypsin receptor 1)
- KRT23 (keratin 23)
- ISG20 (interferon stimulated exonuclease gene 20)
- PAICS (phosphoribosylaminoimidazole carboxylase and phosphoribosylaminoimidazolesuccinocarboxamide synthase)
- DUOX2 (dual oxidase 2)
- PLA2G2A (phospholipase A2 group IIA)
- HES1 (hes family bHLH transcription factor 1)
- IER3 (immediate early response 3)
- CCL20 (C-C motif chemokine ligand 20)
- TFRC (transferrin receptor)
- FBN1 (fibrillin 1)
- IGHM (immunoglobulin heavy constant mu)
- TNFRSF12A (TNF receptor superfamily member 12A)
- SPTAN1 (spectrin alpha, non-erythrocytic 1)
- MMP3 (matrix metallopeptidase 3)
- ASPH (aspartate beta-hydroxylase)
- IFRD2 (interferon related developmental regulator 2)
- PHLDA2 (pleckstrin homology like domain family A member 2)
- TFF3 (trefoil factor 3)
- CEMIP2 (cell migration inducing hyaluronidase 2)
- IGHD (immunoglobulin heavy constant delta)
- ANXA1 (annexin A1)
- FCER1A (Fc epsilon receptor Ia)
- JAG1 (jagged canonical Notch ligand 1)
- IGKV3-20 (immunoglobulin kappa variable 3-20)
- IGF1 (insulin like growth factor 1)
- THY1 (Thy-1 cell surface antigen)
- CFH (complement factor H)
- PLAU (plasminogen activator, urokinase)
- IGKC (immunoglobulin kappa constant)
- PLOD2 (procollagen-lysine,2-oxoglutarate 5-dioxygenase 2)
- SCAND1 (SCAN domain containing 1)
- CCND2 (cyclin D2)
- PUF60 (poly(U) binding splicing factor 60)
- MCUB (mitochondrial calcium uniporter dominant negative subunit beta)
- ADAM9 (ADAM metallopeptidase domain 9)
- DSP (desmoplakin)
- CEMIP (cell migration inducing hyaluronidase 1)
- THBS2 (thrombospondin 2)
- LOXL2 (lysyl oxidase like 2)
- CILP (cartilage intermediate layer protein)
- EIF1AX (eukaryotic translation initiation factor 1A X-linked)
- JCHAIN (joining chain of multimeric IgA and IgM)
- SLC52A2 (solute carrier family 52 member 2)
- SPRY1 (sprouty RTK signaling antagonist 1)
- BOP1 (BOP1 ribosomal biogenesis factor)
- FHL2 (four and a half LIM domains 2)
- RRS1 (regulator of ribosome synthesis 1)
- IGKV1-5 (immunoglobulin kappa variable 1-5)
- SLC25A32 (solute carrier family 25 member 32)
- SLC12A2 (solute carrier family 12 member 2)
- CORO1A (coronin 1A)
- AKAP12 (A-kinase anchoring protein 12)
- EIF5A (eukaryotic translation initiation factor 5A)
- MXRA5 (matrix remodeling associated 5)
- DNAJB6 (DnaJ heat shock protein family (Hsp40) member B6)
- DUSP6 (dual specificity phosphatase 6)
- MMP9 (matrix metallopeptidase 9)
- PXDN (peroxidasin)
- ICAM1 (intercellular adhesion molecule 1)
- C1QBP (complement C1q binding protein)
- DSG2 (desmoglein 2)
- KRT19 (keratin 19)
- IGL (immunoglobulin lambda locus)
- EPCAM (epithelial cell adhesion molecule)
- STIP1 (stress induced phosphoprotein 1)
- TMEM158 (transmembrane protein 158)
- AMIGO2 (adhesion molecule with Ig like domain 2)
- IGKV4-1 (immunoglobulin kappa variable 4-1)
- PKP2 (plakophilin 2)
- PTHLH (parathyroid hormone like hormone)
- COL15A1 (collagen type XV alpha 1 chain)
- RBPMS (RNA binding protein, mRNA processing factor)
- HTRA1 (HtrA serine peptidase 1)
- IGLV3-19 (immunoglobulin lambda variable 3-19)
- IER2 (immediate early response 2)
- KRT8 (keratin 8)
- ITGA6 (integrin subunit alpha 6)
- EPHA2 (EPH receptor A2)
- EPAS1 (endothelial PAS domain protein 1)
- NT5DC2 (5'-nucleotidase domain containing 2)
- CXCL9 (C-X-C motif chemokine ligand 9)
- TCFL5 (transcription factor like 5)
- PNO1 (partner of NOB1 homolog)
- SLC16A3 (solute carrier family 16 member 3)
- FOSL1 (FOS like 1, AP-1 transcription factor subunit)
- CYTL1 (cytokine like 1)
- COL3A1 (collagen type III alpha 1 chain)
- IGLJ3 (immunoglobulin lambda joining 3)
- ODC1 (ornithine decarboxylase 1)
- LAPTM4B (lysosomal protein transmembrane 4 beta)
- SLCO4A1 (solute carrier organic anion transporter family member 4A1)
- IPO13 (importin 13)
- TSPAN4 (tetraspanin 4)
- BZW2 (basic leucine zipper and W2 domains 2)
- PHLDA1 (pleckstrin homology like domain family A member 1)
- MAP2K3 (mitogen-activated protein kinase kinase 3)
